Organism: Rattus norvegicus
Source: Enrichr library DrugMatrix
Set type: genes differentially expressed in rat or human cells and tissues after a compound
Resource: https://ntp.niehs.nih.gov/drugmatrix/

Up-regulated or higher (287):
Acly, Acp5, Acta2, Akap17a, Amfr, Ankrd13c, Anxa1, Arl8a, Arl8b, Arpc1b, Atg12, Atp5f1a, Atp5mc1, Atp5mf, Atp5po, Atp6v1a, Atp6v1f, Bpgm, Bri3, Brk1, C1qa, C1qb, C1qbp, C1qc, C2,
C3, Ca2, Calm3, Canx, Capn7, Carhsp1, Cavin2, Ccl6, Ccz1, Cd1d1, Cd44, Cd48, Cd63, Cd74, Cdc25b, Cdc42, Cdc42ep3, Cdca4, Cdh1, Cdkn2c, Ceacam1, Cenpt, Cfl1, Churc1, Cks2,
Clec4a3, Clns1a, Clta, Cltc, Cnn2, Cox5a, Cox7a2l, Cox7b, Coxfa4l3, Cr1l, Creld2, Cstb, Ctla2a, Ctse, Cxcl12, Ddx21, Ddx6, Dek, Dennd5a, Derl1, Dnajc9, Dnase1l3, Dstn, Dusp7, Dynll1,
Ece1, Eef1b2, Eef1e1, Eef1g, Ei24, Eif3a, Eif3g, Eif3h, Eif4g2, Emb, Ewsr1, F5, Fam117a, Fam98c, Fcgrt, Fcna, Fech, Fhl1, Fos, G0s2, Gabarap, Gbe1, Gclm, Glod4, Glod5,
Glul, Gpnmb, Gripap1, H2ax, H2az2, Hmbs, Hmga2, Hmgb1, Hnrnpf, Hp, Hspa5, Hspe1, Ibsp, Id2, Ifrd1, Ilk, Inpp5b, Irak1, Irf7, Isca1, Itm2c, Jchain, Kdelr2, Pnp, Kmt5a,
Krcc1, Lcp1, Lcp2, Ldha, Lgals3, Lgalsl, Llph-ps1, LOC100910973, LOC100912041, Lsm12, Lsm5, Lsp1, Ltap1, Luc7l2, Lyl1, Lyz2, Maf1, Manf, Mdh2, Memo1, Mier1, Mki67, Mkrn1, Mmp14, Mrpl18,
Mrps7, Mta2, Nap1l1, Ncapd2, Ndufa5, Ndufb10, Ndufb7, Ndufs6, Ndufv2, Nedd4, Nfe2, Nme2, Nop10, Nptn, Npy, Nudt4, Nxt1, Ostf1, Pacc1, Paics, Pcbp1, Pck2, Pdcd6ip, Pdia3, Pdlim1,
Pecr, Pfdn2, Pgam1, Pgk1, Pon2, Popdc2, Ppif, Prdx1, Prdx2, Prps1, Psenen, Psma2, Psma4, Psma5, Psma6, Psmb4, Ptpn11, Qki, Rab5if, Rack1, Rad23b, Raly, Ran, Ranbp9, Rb1,
Rbm3, Rbm8a, Rec114, RGD1561181, Rilpl2, Rnasek, Rnaset2, Rnf10, Rnf130, Rnf217, Rpia, Rpl10, Rpl10a, Rpl13a, Rpl23, Rpl29, Rpl32, Rpl35a, Rpl6, Rps10, Rps17, Rps19, Rps20, Rps3a, Rps5,
Rps7-ps20, Rps8, Rpsa, Rraga, Rreb1, Rrm1, RT1-Da, RT1-DMb, Sap18, Sdf2l1, Sdf4, Sdhd, Selenbp1, Selenof, Selenoh, Selenow, Sh3bgrl3, Slc25a3, Slc40a1, Slc48a1, Smad5, Smap2, Smarcc1, Snrnp27, Snrnp40,
Snrpb, Snrpel1, Snw1, Snx3, Sod1, Son, Sparc, Srgn, Ssx2ip, Stmn1, Swi5, Tacr1, Tceal8, Tcp11l2, Tgoln2, Tmcc2, Tpm4, Tpt1, Trappc1, Trpm7, Tspan3, Ttyh3, Ube2j2, Ube2r2, Uqcrh,
Use1, Vdac3, Vps4a, Wdr1, Ybx1, Ybx3, Ypel3, Ywhae, Zfand6, Zfp638, Zmat2, Zmynd8

Down-regulated or lower (313):
Abhd14b, Abi1, Abtb2, Acsl4, Adgre5, Adora1, Adora3, Adra1b, Adra2b, Ahdc1, Akap4, Akr1a1, Alas2, Alox15, Alox5ap, Alpk3, Ankrd10, Anp32e, Ap2m1, Araf, Arap1, Arhgap45, Arhgap8, Arhgdib, Arhgef18,
Arl5c, Arrb2, Asic3, Asns, Asxl1, Tat, Atg101, Atp1a3, Atp5mc3, Axin1, Baat, Bach1, Banf1, Baz1b, Bcas2, Bloc1s2, Brpf1, Bst1, Btf3, Btg2, Bzw1, Capn15, Capn9, Cc2d1b, Ccni,
Ccr5, Cd37, Cd40, Cd53, Cdc50a, Cdipt, Cep85, Cggbp1, Chd3, Chd4, Chkb, Chrna1, Chst10, Clcn1, Clk4, Cnot8, Cnp, Cnppd1, Cog2, Copb2, Cops4, Crmp1, Ctbp1, Cxxc5, Cyb561a3,
Cyb5a, Cyp1b1, Dapk1, Ddx54, Deaf1, Dennd4b, Dpf1, Dus1l, Dusp2, Dync1li2, Ebf1, Eif2s1, Eif5, Emc3, Faap24, Fcnb, Fmnl3, Fth1, Furin, Gars1, Gata1, Gatad2b, Gda, Gemin2, Gga3,
Ghdc, Glcci1, Gldc, Gle1, Gmfg, Gnb1, Golga4, Gpbp1, Gphn, Grik5, Grk2, Grm7, Grpr, Gss, Gsta2, Gypc, H1f0, Hal, Haus4, Hbs1l, Hck, Hip1r, Hipk1, Hmgb2, Hnrnpm,
Hpn, Hrk, Hspa8, Igfbp5, Imp4, Inhbe, Ip6k1, Isca2, Jun, Kat2b, Katnbl1, Kcna2, Kcnt1, Kel, Khk, Kifc1, Kmt2b, Kmt5c, Kti12, Lage3, Lamp1, Larp7, Lcn2, Lig1, Lig4,
Limd2, LOC366772, LOC685548, Lrrc41, Lsm14a, Ly6g6c, Lyar, Mag, Map2k5, Marchf6, Mbd3, Mcpt1, Mgat1, Mgat3, Mknk1, Mmgt2, Mmp2, Mogs, Morc3, Mrfap1, Mrps5, Musk, Mybl2, Myh9, Myo9b,
Naxe, Ncln, Ncoa3, Ndrg1, Ndufb8, Nipsnap1, Nlgn2, Npc2, Nptxr, Nrbp1, Nup210, Orm1, P2rx2, Pabir1, Pan3, Papss1, Pcmtd2, Pcsk7, Pcyt1a, Pgap6, Pip5k1c, Pkd2, Pkib, Pklr, Pkn1,
Plac8, Plat, Pld2, Pmvk, Pnrc2, Pom121, Pop7, Ppm1f, Ppp1ca, Ppp1cb, Ppp1r18, Ppp1r9b, Ppp4r3a, Prc1, Prelid1, Prf1, Prph, Prpsap2, Psmb3, Psmc4, Psmd13, Psmd2, Psme4, Pth2r, Ptp4a3,
Ptpn7, Pts, Puf60, Pum2, Rab43, Rai14, Rbbp7, Resf1, RGD1564906, Rgr, Rhoc, Rnf139, Rnps1, Rpl12, Rpl39, Rps11, Rps15, Rps6, Rrp7a, Rsad2, S100a4, S100b, Sar1b, Sars1, Sdcbp,
Septin1, Serp1, Serpina3m, Serpini2, Sert1, Setd1a, Sf3b2, Sfr1, Sh2b1, Sirt7, Slc14a1, Slc14a2, Slc19a1, Slc6a18, Slc7a1, Slk, Slpi, Smc3, Smco4, Spon2, Srd5a3, Srrm2, Srsf11, Srsf5, Stk10,
Stk38, Stx1b, Suox, Syk, Tarbp2, Thpol1, Tjap1, Tmem14c, Tmem50a, Tmpo, Tnf, Tnfsf12, Tomm22, Top1, Tor1aip1, Tp53, Tprg1l, Trim28, Triobp, Tuba1b, Tubb4b, Tubb5, Txnip, Ube2b, Ubqln1,
Ubqln4, Usp2, Vdac2, Vipr1, Wbp2, Wipf1, Xpo1, Xpo7, Yju2b, Ywhah, Zeb1, Zfp36l1, Zranb3

Gene set: Urethane-453 mg/kg in Water-Rat-Bone marrow-5d
